Gene list: Mbd2-Nurd Mbd3-Nurd Level Hbf GSE121992 2
Species: Homo sapiens
Database: Enrichr library RNAseq Automatic GEO Signatures Human
Study: GSE121992
Set type: genes differentially expressed between conditions of a GEO RNA-seq study

Up-regulated or higher (250):
MTHFD1L UTY GADD45B COG5 SLC4A1 WSB1 ZNF451 CDC42BPA LDLR ZUP1 SLC7A1 H1-0 SLC48A1 MAN2C1 NDFIP1 CHD2 AHSP NCOA7 CDKN2B CLIC4 FADS2 PGD PNN SCD GYPB
PKD1 PKD1P5 USP15 CHAC1 UBASH3A TAF1 TTC13 GARS1 SMC1B PMP22 ABHD5 H2AX JUNB PKD1P6 RCOR1 AKT2 ATXN2L P2RY1 BMPR2 ERCC1 STRADB REXO2 RABGAP1L ATF5 SLFN14
DNAJA4 ATP2B4 LTBP1 ZCCHC8 TLCD4 ABCC5 APOL6 SOX6 DDIT4 SLC3A2 PMAIP1 HES6 AC138969.4 SLC22A23 MT1X IER2 SLC25A37 KCNN4 DST MYLIP SESN2 TPM1 PTPRH FTL CLDN7
CAPRIN2 HERC2P2 ATF3 PPP1R15A HAGH ATAD5 JUND ZC3H6 CUX1 CCND2 NDUFAF3 BTAF1 APOE VPS13D PLCG2 GRB10 RAB27A ACSF3 OGT CYBRD1 LRBA ANKRD36C ZNF587 RHBDD1 MGST3
AARS1 AMMECR1 HSPA2 SLC7A5 CALCOCO2 ARHGAP19 INSIG1 SLC30A1 KDM4C EPG5 SMG1P4 SLC9D1 WRN PPARA GCAT KCTD15 CYTH1 LENG8 EPDR1 STAG3L3 SLC7A11 CTH ZNF629 SREBF1 MT-CYB
CEBPG RNF213 CA8 BLVRB KDM6A RP11-1212A22.4 JAK2 ZBTB20 RIPOR1 SCPEP1 CEP128 VPS8 NPIPP1 UBC TUBE1 ERFE NUDT4 KNTC1 OPLAH AP000769.1 GDF15 ASNS SMG1P1 ID1 RHOB
BMS1P7 ST6GALNAC1 SLC6A19 NMU UCP2 ZNF460 APOC1 ALAS2 SLC25A39 BMS1P2 VEGFA SPTA1 MID1IP1 TRAK2 ITGB1 UQCC3 BMP2K PHGDH PPT2 MPC2 FUT1 IER5 STAG3 ASAP1 ANKRD11
GFOD1 FTH1 OSBP2 STRIP2 TCEA1 IDH1 GMDS SGK1 LPCAT3 LXN SDC4 EHBP1 PLIN2 C21orf58 FBXW7 SEL1L3 MINDY4 ATP5IF1 HPS4 STC2 FOSB ACSBG1 DUSP1 KMT5A SLC16A9
HSPA1B RPS6KL1 CEP152 ACSL1 ATF4 SLC41A1 FASN ASS1 MAT2A MDM4 SMG1P3 TUBB2A PRC1 TRIB3 NPIPA1 PITX1 CBX5 PICALM CD36 LBH RPS6KA2 HEMGN SLC2A1 DNHD1 PRKAR2B
GYPA KLF10 MT1H ADAMTS14 KEL IPO11 RASD1 IRF1 LINC03040 GAS6 UGGT1 TGM2 PSAT1 CLCN4 GAB1 ACACA CEBPB SACK1D TACC1 GOLGA6L9 CFAP161 WARS1 THEMIS2 ITGA5 MAP2K2

Down-regulated or lower (250):
AP1S1, AP1S2, OXCT1, B2M, ZNF521, IQGAP2, PRDX1, MGST1, SLC25A32, TRIQK, S100A10, GLUD1, SLC39A10, RNF144A, PTPN6, S100A4, LITAF, CREB3L2, TEX264, UFC1, ANXA2, STAP1, ZDHHC20, EXOC6B, RAB32,
HSD17B4, CALM1, PYGO1, MAN1C1, FBN1, ELOVL2, RESF1, GRK3, ARHGDIB, AIG1, DHTKD1, FNBP1L, TMSB10, EXTL3, PLCL2, LAMP1, PHACTR1, LCP1, MRPL16, CRYZ, MYO1G, PKM, STAT6, VIM, PIK3AP1,
ACTG1, RSAD2, IRF6, ACOT9, RAPGEF2, GSTM3, MGAT5, BTNL9, RMDN1, GALNT5, SMS, POLR1F, PM20D2, KIFAP3, ARPC2, CDH6, KYAT3, DCAF13, H2AC4, C1QBP, ACAA2, SLC16A1, CDCA7, VAV3, GPR85,
SMAD5, PSMB9, SAMSN1, KIAA1671, POGK, ACOT2, SNAI2, LPCAT2, GSTM4, ACER3, PLOD1, JAG1, CLIC1, LAPTM4B, NOTCH2, ANKRD33B, BCKDHB, VCL, HACD2, STX3, ANXA6, LIF, SCN2A, PGK1, MALT1,
CTSC, ELAPOR2, PPP1R26, FH, LPGAT1, FAM162B, POP1, PPA1, DDB1, TPST2, SHLD2, NIT2, LIPA, GNAI2, MCF2, HMGN4, PEBP1, GLO1, INTS13, ACVR1B, PNMT, MS4A2, VAV1, NEFH, ITPR2,
ACSM3, PRXL2C, TPM4, TBC1D4, RAB29, CRIM1, ITGB1BP1, DOCK2, TIMP3, FERMT1, ARHGAP45, TYW3, C14orf119, TCP1, ACAP2, LGALS1, FABP5, SLC39A14, RBBP9, FES, ZSCAN31, AHNAK, GNPDA1, SAMD9, THUMPD1,
TANC1, EMILIN2, CYRIA, ARMCX1, RNF130, NMT2, TOP2B, IARS2, ANO6, CTSS, SYCP2L, CBFB, SLC25A43, SMYD2, PLEK2, PPM1H, IKZF2, ANXA5, SEPTIN8, SIPA1L1, RYR3, ATP5F1A, ITM2A, RHEX, NUDT5,
DIXDC1, HPGD, PTDSS1, ARHGEF6, TFAM, STON2, TRIM7, FUCA2, GALNT1, PRKCB, CAMLG, GCNT1, APOL4, SMIM43, IQGAP1, CYFIP1, MAGI1, NCF4, PTGER3, TCF4, NSMAF, ASB13, CTSL, PRXL2A, IRAK3,
PRKCQ, HS2ST1, BNIP3L, NBL1, DNAAF4, PDP1, FLNA, TMEM123, DYNC2H1, PEG3, AK4, GM2A, GDAP1, SLC27A2, SAMD5, CMPK2, ALOX5, ASCC3, MCUB, LDHA, APPL1, PEPD, CBR1, CPT2, PREX1,
FNIP2, PPIA, CPNE3, SKP2, CTNNBL1, TP53BP1, VDAC1, ANKIB1, PYGL, GMFG, CEP55, ZFYVE16, SNAP23, AHNAK2, PALM2AKAP2, CMTM3, CELF2, STS, TBC1D1, ENO1, ACP3, ADI1, DBI, ATP8B2, MFSD1
